# LY2090314_NCI-H2347

Organism: Homo sapiens
Source: Harmonizome dataset Tahoe Therapeutics Tahoe 100M Perturbation Atlas
Set type: drug perturbation
Association: gene-drug perturbation associations by differential expression of gene following drug perturbation
Measurement: gene expression by RNA-seq

LY2090314 perturbation in NCI-H2347 cell line (Tahoe Therapeutics)

Increased expression (100):
- EXT1 (exostosin glycosyltransferase 1)
- ZSWIM6 (zinc finger SWIM-type containing 6)
- SAMD4A (sterile alpha motif domain containing 4A)
- PABPC1 (poly(A) binding protein cytoplasmic 1)
- POTEF (POTE ankyrin domain family member F)
- DCBLD2 (discoidin, CUB and LCCL domain containing 2)
- GBE1 (1,4-alpha-glucan branching enzyme 1)
- HSP90AA1 (heat shock protein 90 alpha family class A member 1)
- DTNA (dystrobrevin alpha)
- EFNA5 (ephrin A5)
- ITGA2 (integrin subunit alpha 2)
- ABTB2 (ankyrin repeat and BTB domain containing 2)
- EEF2 (eukaryotic translation elongation factor 2)
- NDRG1 (N-myc downstream regulated 1)
- PPARD (peroxisome proliferator activated receptor delta)
- HIVEP2 (HIVEP zinc finger 2)
- APLP2 (amyloid beta precursor like protein 2)
- ABL2 (ABL proto-oncogene 2, non-receptor tyrosine kinase)
- FTH1 (ferritin heavy chain 1)
- FHIP1A (FHF complex subunit HOOK interacting protein 1A)
- EEF1A1 (eukaryotic translation elongation factor 1 alpha 1)
- ELL2 (elongation factor for RNA polymerase II 2)
- AKAP13 (A-kinase anchoring protein 13)
- GLS2 (glutaminase 2)
- ARIH1 (ariadne RBR E3 ubiquitin protein ligase 1)
- ALCAM (activated leukocyte cell adhesion molecule)
- VGLL3 (vestigial like family member 3)
- BRD2 (bromodomain containing 2)
- OCLN (occludin)
- SGMS2 (sphingomyelin synthase 2)
- IGFBP3 (insulin like growth factor binding protein 3)
- NR3C1 (nuclear receptor subfamily 3 group C member 1)
- GOLGB1 (golgin B1)
- TJP1 (tight junction protein 1)
- FNIP1 (folliculin interacting protein 1)
- PTK2 (protein tyrosine kinase 2)
- MSN (moesin)
- MCL1 (MCL1 apoptosis regulator, BCL2 family member)
- SMAD3 (SMAD family member 3)
- PCBP2 (poly(rC) binding protein 2)
- HDAC9 (histone deacetylase 9)
- PGBD5 (piggyBac transposable element derived 5)
- MYO1E (myosin IE)
- RPS12 (ribosomal protein S12)
- VMP1 (vacuole membrane protein 1)
- HNRNPC (heterogeneous nuclear ribonucleoprotein C)
- CD44 (CD44 molecule (IN blood group))
- MYO5B (myosin VB)
- VEGFA (vascular endothelial growth factor A)
- INTS6 (integrator complex subunit 6)
- RAB7A (RAB7A, member RAS oncogene family)
- RPS2 (ribosomal protein S2)
- RACK1 (receptor for activated C kinase 1)
- KIAA1217 (KIAA1217)
- ERBIN (erbb2 interacting protein)
- KDM2A (lysine demethylase 2A)
- MED13 (mediator complex subunit 13)
- EGR1 (early growth response 1)
- ANO6 (anoctamin 6)
- EEF1G (eukaryotic translation elongation factor 1 gamma)
- TPM3 (tropomyosin 3)
- MYH9 (myosin heavy chain 9)
- WWTR1 (WW domain containing transcription regulator 1)
- ATXN1 (ataxin 1)
- PALLD (palladin, cytoskeletal associated protein)
- PRRC2C (proline rich coiled-coil 2C)
- MACC1 (MET transcriptional regulator MACC1)
- RAPGEF2 (Rap guanine nucleotide exchange factor 2)
- RUNX1 (RUNX family transcription factor 1)
- SPSB1 (splA/ryanodine receptor domain and SOCS box containing 1)
- RCOR1 (REST corepressor 1)
- NCEH1 (neutral cholesterol ester hydrolase 1)
- SFPQ (splicing factor proline and glutamine rich)
- TUFT1 (tuftelin 1)
- NR3C2 (nuclear receptor subfamily 3 group C member 2)
- GPHN (gephyrin)
- ASAP1 (ArfGAP with SH3 domain, ankyrin repeat and PH domain 1)
- IGF2BP2 (insulin like growth factor 2 mRNA binding protein 2)
- HNRNPA1 (heterogeneous nuclear ribonucleoprotein A1)
- HERC4 (HECT and RLD domain containing E3 ubiquitin protein ligase 4)
- MAP3K9 (mitogen-activated protein kinase kinase kinase 9)
- NPM1 (nucleophosmin 1)
- WNK1 (WNK lysine deficient protein kinase 1)
- SIPA1L1 (signal induced proliferation associated 1 like 1)
- DUSP10 (dual specificity phosphatase 10)
- MYO10 (myosin X)
- JARID2 (jumonji and AT-rich interaction domain containing 2)
- ST14 (ST14 transmembrane serine protease matriptase)
- MAST4 (microtubule associated serine/threonine kinase family member 4)
- MGAT5 (alpha-1,6-mannosylglycoprotein 6-beta-N-acetylglucosaminyltransferase)
- TEAD1 (TEA domain transcription factor 1)
- USP53 (ubiquitin specific peptidase 53)
- NUP98 (nucleoporin 98 and 96 precursor)
- RAB10 (RAB10, member RAS oncogene family)
- SEPTIN9 (septin 9)
- NPC1 (NPC intracellular cholesterol transporter 1)
- NAV2 (neuron navigator 2)
- ZNF644 (zinc finger protein 644)
- ANKRD17 (ankyrin repeat domain 17)
- ANKRD12 (ankyrin repeat domain 12)

Decreased expression (100):
- PTMA (prothymosin alpha)
- ERO1A (endoplasmic reticulum oxidoreductase 1 alpha)
- HSPA5 (heat shock protein family A (Hsp70) member 5)
- TMSB10 (thymosin beta 10)
- TPT1 (tumor protein, translationally-controlled 1)
- TMSB4X (thymosin beta 4 X-linked)
- PGK1 (phosphoglycerate kinase 1)
- NPEPPS (aminopeptidase puromycin sensitive)
- FTL (ferritin light chain)
- S100A6 (S100 calcium binding protein A6)
- S100A10 (S100 calcium binding protein A10)
- RAD21 (RAD21 cohesin complex component)
- TM4SF1 (transmembrane 4 L six family member 1)
- TOP1 (DNA topoisomerase I)
- CD2AP (CD2 associated protein)
- YWHAZ (tyrosine 3-monooxygenase/tryptophan 5-monooxygenase activation protein zeta)
- ASPH (aspartate beta-hydroxylase)
- NAMPT (nicotinamide phosphoribosyltransferase)
- HSP90B1 (heat shock protein 90 beta family member 1)
- WSB1 (WD repeat and SOCS box containing 1)
- ARL6IP1 (ARL6 interacting reticulophagy regulator 1)
- HMGB2 (high mobility group box 2)
- MARCHF6 (membrane associated ring-CH-type finger 6)
- RBPJ (recombination signal binding protein for immunoglobulin kappa J region)
- KDM3A (lysine demethylase 3A)
- TMEM123 (transmembrane protein 123)
- PJA2 (praja ring finger ubiquitin ligase 2)
- LAMB3 (laminin subunit beta 3)
- EPCAM (epithelial cell adhesion molecule)
- HIF1A (hypoxia inducible factor 1 subunit alpha)
- GNAS (GNAS complex locus)
- FAM162A (family with sequence similarity 162 member A)
- LIMCH1 (LIM and calponin homology domains 1)
- CCND1 (cyclin D1)
- MBOAT2 (membrane bound glycerophospholipid O-acyltransferase 2)
- TOP2A (DNA topoisomerase II alpha)
- FAM13A (family with sequence similarity 13 member A)
- BZW1 (basic leucine zipper and W2 domains 1)
- UBC (ubiquitin C)
- PLAU (plasminogen activator, urokinase)
- SMURF2 (SMAD specific E3 ubiquitin protein ligase 2)
- HNRNPU (heterogeneous nuclear ribonucleoprotein U)
- TSC22D2 (TSC22 domain family member 2)
- GARS1 (glycyl-tRNA synthetase 1)
- CALM2 (calmodulin 2)
- TMEM263 (transmembrane protein 263)
- MAP4K5 (mitogen-activated protein kinase kinase kinase kinase 5)
- FUT8 (fucosyltransferase 8)
- TPM4 (tropomyosin 4)
- ATP1B1 (ATPase Na+/K+ transporting subunit beta 1)
- NUCKS1 (nuclear casein kinase and cyclin dependent kinase substrate 1)
- LMO7 (LIM domain 7)
- IFITM3 (interferon induced transmembrane protein 3)
- CSTB (cystatin B)
- CD63 (CD63 molecule)
- ARHGAP29 (Rho GTPase activating protein 29)
- SCD (stearoyl-CoA desaturase)
- RPL35A (ribosomal protein L35a)
- KDM5B (lysine demethylase 5B)
- ARF1 (ARF GTPase 1)
- PARP14 (poly(ADP-ribose) polymerase family member 14)
- ACTG1 (actin gamma 1)
- CALU (calumenin)
- LY6E (lymphocyte antigen 6 family member E)
- SLC38A1 (solute carrier family 38 member 1)
- TPI1 (triosephosphate isomerase 1)
- ISG15 (ISG15 ubiquitin like modifier)
- LMAN1 (lectin, mannose binding 1)
- SLC25A36 (solute carrier family 25 member 36)
- BASP1 (brain abundant membrane attached signal protein 1)
- CNOT2 (CCR4-NOT transcription complex subunit 2)
- F3 (coagulation factor III, tissue factor)
- MYL12A (myosin light chain 12A)
- QKI (QKI, KH domain containing RNA binding)
- RHEB (Ras homolog, mTORC1 binding)
- KRT18 (keratin 18)
- G0S2 (G0/G1 switch 2)
- HLA-A (major histocompatibility complex, class I, A)
- SLC5A3 (solute carrier family 5 member 3)
- AHNAK (AHNAK nucleoprotein)
- MT2A (metallothionein 2A)
- G2E3 (G2/M-phase specific E3 ubiquitin protein ligase)
- H3-3B (H3.3 histone B)
- RPS24 (ribosomal protein S24)
- PRRC1 (proline rich coiled-coil 1)
- TFG (trafficking from ER to golgi regulator)
- UBE2D3 (ubiquitin conjugating enzyme E2 D3)
- OGA (O-GlcNAcase)
- ITCH (itchy E3 ubiquitin protein ligase)
- ENO1 (enolase 1)
- NDFIP1 (Nedd4 family interacting protein 1)
- CALR (calreticulin)
- RRBP1 (ribosome binding protein 1)
- ANLN (anillin, actin binding protein)
- SACK1A (scaffolding CK1 anchoring protein A)
- MORF4L1 (mortality factor 4 like 1)
- STRN3 (striatin 3)
- VDAC1 (voltage dependent anion channel 1)
- KCTD9 (potassium channel tetramerization domain containing 9)
- SF3B2 (splicing factor 3b subunit 2)
